Set: PTK2
Organism: Homo sapiens
Source: Enrichr library LINCS L1000 CRISPR KO Consensus Sigs
Set type: genes differentially expressed after knockdown, knockout, mutation or overexpression of the named gene
Resource: https://maayanlab.cloud/sigcom-lincs/#/Download

Up-regulated or higher (243):
A2M, ABCA8, ACADVL, ACP2, ADD3, ADH1C, AKR1B10, ALCAM, AMACR, ANXA10, APOB, APOBEC3B, AQP1, ARNT2, ATP1A1, ATP5PD, ATP9A, BAMBI, BEX1, BST2, C1QB, C1R, C1RL, C1S, C4BPA,
C7, C9, CANX, CD163, CD38, CDH17, CDK5RAP3, CEACAM7, CELF2, CFD, CIRBP, CLCA2, COL1A2, COL3A1, COL6A1, CP, CPB2, CPQ, CPT1A, CRABP1, CRP, CSGALNACT1, CTSA, CTSO, CX3CR1,
CXCL12, CXCL6, CXCR4, CYP2C8, DDX17, DENND2D, DEPP1, DMXL2, DNAJA3, DPYD, DPYSL3, ECH1, EEF1A2, EFNA1, EIF5A, ENGASE, ERBB2, ETFB, EXOC7, FABP1, FGF9, FGG, FHL1, FKBP11, FKBP4,
FLT3, FSTL1, FXYD3, GALNT7, GANAB, GBP2, GLUL, GNAS, GOLGA8A, GOLGA8H, GPM6B, GPNMB, GPX2, GREM1, GSTK1, GUSB, HARS2, HGF, HLA-B, HLA-C, HLA-G, HSD17B2, HSD17B6, HSPA1A, IFI27,
IFI35, IFI6, IGFBP2, IGFBP5, IGLL1, IGSF3, IMPDH2, INPP4A, INSR, ISG15, ITGA4, ITGA8, ITIH3, JCHAIN, KIFAP3, KRT19, KRT5, LAMP1, LBP, LEF1, LGALS3BP, LGALS4, LGR5, LIMCH1, LTF,
LY6E, LY75, LYST, MAB21L2, MAGEA3, MAGEA6, MGP, MLPH, MSL1, MT1G, MTUS1, MVP, MYB, MZB1, NBR1, NCAM1, NDUFS2, NDUFV1, NES, NID1, NPRL2, NRCAM, NRN1, NSG1, NTRK2,
NUP85, NUSAP1, OAS2, OBSL1, OGT, OLFM4, OXA1L, P4HB, PAPSS2, PCCA, PCMTD2, PDGFRA, PDIA3, PLA1A, PLIN2, PLXND1, PMEL, PMP22, POU2AF1, PRAF2, PRAME, PRPSAP1, PTGER4, RND3, ROBO1,
RPN2, RUNDC3B, S100A7, S100A8, SAP30, SCGB1D2, SCUBE2, SDC1, SEC14L1, SELENBP1, SELENOP, SERPINA3, SERPINB4, SERPING1, SH3BGRL, SLC25A20, SLC27A3, SLC2A10, SLC35E2B, SLC38A10, SLC4A4, SLC5A6, SLC67A1, SOBP, SORBS1,
SOX11, SOX9, SPG11, SPOCK1, ST6GALNAC2, STAR, STAT1, STMN2, STX16, SV2C, SYCP2, SYNM, TAC1, TARP, TFPI, TGOLN2, TIMP1, TKT, TLE4, TMSB15A, TMX4, TNS3, TPP1, TRIM14, TRIM52,
TSPAN7, TSPAN8, TTR, UBQLN2, UGT2B15, UQCRC1, VAMP1, VAT1, VCAM1, VSNL1, VTCN1, WDR13, XAF1, ZEB2, ZFP36L2, ZIC1, ZMIZ1, ZNF512B

Down-regulated or lower (243):
SS18L2, MNDA, GALNT6, KCTD5, RIT1, HSPA14, SCNN1A, SERPINB2, CNPY3, ABCG1, NPIPB3, NIP7, HIKESHI, TGFA, STK17A, MRPL13, ENC1, PLAU, ABHD4, ZNF91, KLF10, MAP7, CD4, ENOPH1, TSPAN6,
POLE2, NDUFAB1, SPINT2, TREM1, GLRX5, CLEC4A, TGFBI, CCNF, BTG3, PLAT, CDH1, EEF1E1, RWDD1, ASNSD1, SAR1B, ARHGDIB, ACTL6A, PDCD10, SLC38A6, MLF1, CTNNAL1, LPAR6, TRIAP1, CREM, AGO2,
NUP54, SIK1, ZNF331, RBX1, GPN3, COA1, CD83, RGCC, MRPL42, ORC4, HSBP1, PITPNC1, TIGAR, JUNB, RPS5, GTF2A2, PKP2, DUSP2, CST6, PAK1IP1, PNO1, KDELR3, SPATS2L, ITGA6, NCKAP1,
CD52, TACSTD2, UCHL3, UBL5, LCN2, LITAF, CCDC59, E2F2, BTG2, PSMA3, YRDC, F3, CKS2, ASCL1, TSPAN12, PLEKHF2, KLK6, TPPP3, SNRPG, FBN2, IFT20, VEGFA, RCHY1, DSE, CHIC2,
CD48, ATF3, ME1, REXO2, MAD2L1, PTS, RGS2, SRSF3, ATP6V1D, TRAF4, ZNF586, AIMP1, ZNF410, TNFRSF12A, EHF, HBEGF, PPP6C, SINHCAF, LSR, TAF9, SPA17, RGS10, GINS2, EGR1, FST,
ERH, CDKN2C, RELB, SGMS1, FZD6, POLE3, ITM2A, VBP1, SUMO1, CETN2, EMC8, CMTM6, COTL1, TMEM126B, CDCA4, SFRP4, NQO1, TXNDC9, COG7, PLAUR, NXT1, YEATS4, SPTAN1, PTK2, THBD,
CMC2, BZW1, PPBP, NAT1, FJX1, TUBB6, OGFRL1, PEX2, SPP1, LTB, LGALS2, KANSL2, RNF139, FRS2, TRAPPC2L, PTGES, HSPA4L, TMEM14B, SPON1, FCER1A, THBS1, MRS2, TFPI2, CORO1C, ODC1,
RAP1B, MED28, GALNT3, NR4A2, SDHAF3, ABHD5, CD34, LSM6, MED21, DBF4, IPO5, UBR7, QPCT, PSMD5, RSL24D1, GNG10, WFDC2, PER2, GPX1, FZD7, CDC42, FCN1, FERMT2, GNG11, TSPAN13,
RPA3, PMAIP1, FOSL1, NXN, ELOC, CCNB1IP1, CHP1, SLC25A32, KRT81, MRPS10, CNIH1, CXCL8, CXCL2, ELL2, PTGER3, DNM1L, FRMD4B, ING3, LYRM4, CSTA, ARL5A, EVI2A, TCEAL9, GOLT1B, RNF138,
SELENOT, COPS4, OSER1, TUBB2A, ARL1, CGRRF1, TPM4, MMP9, LSM1, MAFF, ESR1, REL, RGS1, HSD11B2, TIMM9, GADD45B, SF3B5, NR4A1
